Gene set: FU-JMBII227B
Species: Homo sapiens
Database: Enrichr library LINCS L1000 Chem Pert Consensus Sigs
Set type: genes differentially expressed after treatment with a drug or compound
Resource: https://maayanlab.cloud/sigcom-lincs/#/Download

Up-regulated or higher (245):
ALDH1A3, CDKN1B, TPBG, BCAS2, PBX3, DLX2, CNOT4, CYP26B1, CFD, ATP1A2, ITM2A, SPRR2B, CHRDL1, S100A11, CALML3, CHST11, DEFB4A, ACSS3, CST1, UGDH, PAGE4, UBE2I, PSMC3IP, TSPAN8, CAPN2,
SRC, MRPS30, TMEM47, BAG2, LSAMP, COCH, DDIT3, ME1, UCHL1, JUNB, HACD1, GAS1, TYMP, ITGAV, KYNU, TUBB2B, ATP6V1G1, SH3BGR, RYR1, GSTP1, ARG2, SMOX, DBI, BLVRB, NQO2,
SFN, TNKS2, EBAG9, G0S2, CTSZ, JAK1, TP63, DLST, PIR, NEFH, LMO4, S100A9, NES, KLF2, COTL1, DERL2, HSPA8, DOK5, FABP5, HOXD11, BTG1, TLR4, TIPIN, ROBO1, NELL2,
DKK1, TPK1, RBM34, NUP85, FST, RHOBTB3, MDK, SLC3A2, NQO1, MSMO1, CRYAB, GPC3, RAB29, TIMP1, ANXA10, AKR1B10, TRAF4, ADO, SPART, SORD, GRAMD1B, P3H2, HNRNPA0, TALDO1, GABRE,
CXCL8, IFRD2, BAG3, DCXR, KCNJ16, MCOLN1, BAX, ABHD4, GPD1, DPEP1, TCEAL2, PHF11, CBR3, EMP2, SPRR3, HS3ST2, PRPH, LRP4, MGP, SQSTM1, VPS28, SIX2, ODC1, CES1, SLC39A6,
HAS2, SMAP1, ARTN, GFPT2, ATF4, HSPH1, EIF5A, REEP5, BPHL, RCBTB2, ANXA2, RAD23B, LHFPL6, GSTA4, AIM2, RBMS1, NEU1, HSPB8, DDR2, HAT1, LPP, PIP, TAGLN, FGF2, PKP1,
ZIC1, CHIC2, PDIA3, KRT19, NAMPT, CX3CR1, BCAS3, BLM, SPRED2, SPRY2, HSPE1, CXCL5, GATC, FZD7, AKR1C1, E2F2, FMO2, HSPA5, FOSL1, GPATCH8, ANXA6, LYPD1, JUN, NEFM, GTF2IRD1,
HMOX1, IDH1, FOXC1, CTSK, CREB1, ATF3, ZNF423, COL9A2, GPM6B, AKR1C2, PDLIM4, ASTN2, CIDEC, GPX2, CHST2, S100A7, TMPRSS11E, TM4SF1, ALDH3A1, KRT13, PRR7, SRSF7, NTS, PTN, HSPA1A,
SYNM, OLFM1, PSMD11, RCN1, TIMP4, MSMB, CHI3L2, DNAJB1, ANK2, HS3ST1, GEM, HDDC2, CYP1B1, NCKAP1L, IL6, SULT1A1, SLC7A8, NMB, NRIP3, SRPRB, ACTA2, CHAC1, LRP8, AKR1C3, CTTN,
SLC7A11, SLC31A1, AKR1B1, RBP1, RAB5IF, STUB1, CSRP2, EIF5, GATA6, CEBPG, ACTG2, HACD3, NTRK2, ID3, GCLM, ODR4, SLC7A7, NUDT11, CCDC86, PHLDA1

Down-regulated or lower (248):
ACAT1, ACSL1, ACSM3, ACTN1, ACTN4, ADAMDEC1, ADARB1, ADGRF5, ALCAM, ALDH1A1, ANPEP, ANXA3, ANXA4, APBB2, APMAP, AQP1, AQP3, AREG, ARG1, ARHGAP29, ARL2, ATP6AP2, ATP8A1, BPI, BTBD3,
C3, CA12, CA2, CA4, CALD1, CAMK2N1, CASP7, CAVIN2, CCN2, CDC42EP3, CDH1, CDH13, CDK6, CDKN2C, CEACAM1, CEACAM7, CEACAM8, CFTR, CHKA, CKB, CLC, CLCA1, CLDN3, CLEC2B, CLIC4,
CLIC5, COL18A1, CPA3, CPOX, CRIP1, CRIP2, CTSV, CXADR, CXCL10, CXCL11, CXCL9, CYTIP, DAAM1, DAB2, DACH1, DDHD2, DEFA4, DEFB1, DLK1, DOCK4, DOCK9, EFNA1, EFNB2, EIF2AK1, EMCN,
EPB41L4B, EPCAM, EPN2, EREG, EXPH5, F2R, F2RL1, FABP1, FCHSD2, FGF9, FGFR3, FKBP1B, FOLR1, FOXG1, FRAT2, FXYD2, GATM, GCG, GIMAP6, GNAS, GNG11, GPA33, GRB14, GREM1, GRIA2,
HABP2, HBB, HBD, HMGCS2, HOPX, HOXA10, HSD11B2, IDO1, IGFBP5, IL18, IMPA2, ITM2C, JCHAIN, KRT18, KRT23, KRT7, KRT8, LAMA5, LAMP5, LEPROTL1, LGALS2, LIMK2, LLGL2, LMO2, LRIG1,
LRRC31, LY75, MAGEA3, MAGEA6, MAGEB2, MAN2A1, MANSC1, MAP7, MARCKS, MARCKSL1, MB, MBOAT7, MFAP5, MGAM, MGLL, MGST3, MICAL2, MINPP1, MPO, MS4A12, MS4A3, MT1E, MT1F, MT1G, MT1H,
MTA1, MTUS1, MUC16, MUC5B, MYO1D, NCOR2, NEDD4L, NEDD9, NETO2, NFATC3, NNMT, NR3C2, NRP1, NT5E, NUAK1, OLFM4, P2RY14, PADI2, PAEP, PCK1, PCSK6, PDCD4, PDE2A, PDGFD, PEG10,
PLAGL1, PLPP1, PLSCR4, PLXNC1, PLXND1, PODXL, PRG2, PROM1, PSMD10, PTPN3, QPCT, RAB40B, RAP1GAP2, RAPGEF5, REPIN1, RFK, RFTN1, RNASE1, RNF130, RPS6KA2, RRS1, S100P, SCGB1D2, SCGB2A1, SCNN1A,
SDC1, SEC14L1, SELENBP1, SGK1, SH3BGRL, SHANK2, SHROOM2, SIK1, SLC26A2, SLC26A3, SLC30A1, SLC39A8, SLC3A1, SLPI, SORL1, SOS2, SPINK4, SPON1, SRGN, SRI, ST6GAL1, STAP1, TACSTD2, TCTA, TFEC,
TFF3, TGFBR2, TGM2, THBS1, TKTL1, TMPRSS3, TNNT1, TNS3, TPP1, TRIM22, TRIM8, TSC22D1, TSPAN12, TSPAN13, UBAP2, UGT2B15, UGT2B17, ZBED2, ZG16, ZNF217, ZNF318, ZNF544, ZNF586
